# BRD-A24643465_homoharringtonine_PC3_24.0_h_10.0_um

Organism: Homo sapiens
Source: Harmonizome dataset LINCS L1000 CMAP Signatures of Differentially Expressed Genes for Small Molecules
Set type: small molecule perturbation
Association: gene-small molecule associations by differential expression of gene following small molecule perturbation
Measurement: gene expression by L1000 assay

Increased expression (104):
- 1060P11.3
- ABAT (4-aminobutyrate aminotransferase)
- ACKR3 (atypical chemokine receptor 3)
- ANKRD12 (ankyrin repeat domain 12)
- ANKRD28 (ankyrin repeat domain 28)
- APOLD1 (apolipoprotein L domain containing 1)
- ARID4B (AT-rich interaction domain 4B)
- ARID5B (AT-rich interaction domain 5B)
- BIRC2 (baculoviral IAP repeat containing 2)
- BTG1 (BTG anti-proliferation factor 1)
- CCL20 (C-C motif chemokine ligand 20)
- CCN1 (cellular communication network factor 1)
- CCNL1 (cyclin L1)
- CD24 (CD24 molecule)
- CD3D (CD3 delta subunit of T-cell receptor complex)
- CHIC2 (cysteine rich hydrophobic domain 2)
- CLU (clusterin)
- CSGALNACT1 (chondroitin sulfate N-acetylgalactosaminyltransferase 1)
- CSRP2 (cysteine and glycine rich protein 2)
- CYLD (CYLD lysine 63 deubiquitinase)
- DHRS2 (dehydrogenase/reductase 2)
- DUSP1 (dual specificity phosphatase 1)
- EFNA1 (ephrin A1)
- EMP1 (epithelial membrane protein 1)
- FILIP1L (filamin A interacting protein 1 like)
- FLRT2 (fibronectin leucine rich transmembrane protein 2)
- FNDC3B (fibronectin type III domain containing 3B)
- FOS (Fos proto-oncogene, AP-1 transcription factor subunit)
- FOSB (FosB proto-oncogene, AP-1 transcription factor subunit)
- FOXO3 (forkhead box O3)
- GADD45A (growth arrest and DNA damage inducible alpha)
- GADD45B (growth arrest and DNA damage inducible beta)
- GATA3 (GATA binding protein 3)
- GEM (GTP binding protein overexpressed in skeletal muscle)
- GSTM3 (glutathione S-transferase mu 3)
- H1-0 (H1.0 linker histone)
- H1-2 (H1.2 linker histone, cluster member)
- H2AC6 (H2A clustered histone 6)
- H2AC8 (H2A clustered histone 8)
- H2BC10 (H2B clustered histone 10)
- H2BC12 (H2B clustered histone 12)
- H2BC12L (H2B clustered histone 12 like)
- H2BC21 (H2B clustered histone 21)
- H2BC5 (H2B clustered histone 5)
- H2BC6 (H2B clustered histone 6)
- H2BC7 (H2B clustered histone 7)
- H2BC8 (H2B clustered histone 8)
- H3C10 (H3 clustered histone 10)
- HES1 (hes family bHLH transcription factor 1)
- ICAM1 (intercellular adhesion molecule 1)
- IER2 (immediate early response 2)
- IER5 (immediate early response 5)
- IGL (immunoglobulin lambda locus)
- IKBKE (inhibitor of nuclear factor kappa B kinase subunit epsilon)
- IL6 (interleukin 6)
- IL7R (interleukin 7 receptor)
- JMJD1C (jumonji domain containing 1C)
- JUN (Jun proto-oncogene, AP-1 transcription factor subunit)
- JUND (JunD proto-oncogene, AP-1 transcription factor subunit)
- KLF11 (KLF transcription factor 11)
- KLF4 (KLF transcription factor 4)
- KLF6 (KLF transcription factor 6)
- MAFF (MAF bZIP transcription factor F)
- MAL (mal, T cell differentiation protein (MAL blood group))
- MLF1 (myeloid leukemia factor 1)
- NEAT1 (nuclear paraspeckle assembly transcript 1)
- NFKBIA (NFKB inhibitor alpha)
- NFKBIB (NFKB inhibitor beta)
- NFKBIE (NFKB inhibitor epsilon)
- NR4A1 (nuclear receptor subfamily 4 group A member 1)
- NR4A3 (nuclear receptor subfamily 4 group A member 3)
- NRG1 (neuregulin 1)
- PDE1A (phosphodiesterase 1A)
- PDLIM5 (PDZ and LIM domain 5)
- PEG3 (paternally expressed 3)
- PHLDA1 (pleckstrin homology like domain family A member 1)
- PMAIP1 (phorbol-12-myristate-13-acetate-induced protein 1)
- PPP1R15A (protein phosphatase 1 regulatory subunit 15A)
- ROBO1 (roundabout guidance receptor 1)
- RRP12 (ribosomal RNA processing 12 homolog)
- RSRC2 (arginine and serine rich coiled-coil 2)
- RUNX1T1 (RUNX1 partner transcriptional co-repressor 1)
- SFRP4 (secreted frizzled related protein 4)
- SIRT1 (sirtuin 1)
- SLC16A6 (solute carrier family 16 member 6)
- SLC19A2 (solute carrier family 19 member 2)
- SOCS2 (suppressor of cytokine signaling 2)
- SRSF7 (serine and arginine rich splicing factor 7)
- SWAP70 (switching B cell complex subunit SWAP70)
- TAF1D (TATA-box binding protein associated factor, RNA polymerase I subunit D)
- TEX10 (testis expressed 10)
- TIPARP (TCDD inducible poly(ADP-ribose) polymerase)
- TKTL1 (transketolase like 1)
- TNFAIP3 (TNF alpha induced protein 3)
- TNFRSF12A (TNF receptor superfamily member 12A)
- TOX3 (TOX high mobility group box family member 3)
- TP53 (tumor protein p53)
- TP53BP2 (tumor protein p53 binding protein 2)
- TRBC1 (T cell receptor beta constant 1)
- TXNIP (thioredoxin interacting protein)
- ZBTB20 (zinc finger and BTB domain containing 20)
- ZFP36 (ZFP36 zinc finger CCCH-type)
- ZNF274 (zinc finger protein 274)
- ZSCAN18 (zinc finger and SCAN domain containing 18)

Decreased expression (93):
ABHD2, ALDH3A1, ALDH5A1, ALOX5, AMD1, APLP2, AQP3, B3GNT1, CA12, CALU, CANT1, CCNA2, CDK1, CHI3L1, COL8A2, CP, CRABP2, CSK, CSTA, CTSB, CTSH, DKK1, DOK4, DPYSL2, DTX4,
DUSP4, EFS, EMP2, ENDOD1, FABP5, FADS1, FAM30A, FASN, GALNT6, GRN, HMGA2, HOXB2, HPGD, HSPA8, IRAK1, KANK2, KDELR3, KIF5B, LIPA, LOXL1, LRP10, LY6E, MCAM, MCM6, ME1,
MKNK2, MLLT11, MME, MTHFD2, NES, NETO2, NT5DC2, OAT, OXTR, PCLAF, PCNA, PHGDH, PKM, POLE2, PON2, PRKCD, RCN2, RPA1, RPS6KA2, RRM2, SCD, SEL1L3, SELENOP, SEMA4C, SKP2,
SLC16A1, SLC1A5, SLC46A3, SORBS3, SPON1, STARD7, TBC1D16, TFPI2, TGM2, TLCD3A, TMED2, TMEM97, TPD52L1, TSPAN13, TSPAN3, TUBG1, UCHL1, XPOT
